Organism: Homo sapiens
Source: Enrichr library RummaGEO DrugPerturbations 2025
Set type: genes differentially expressed after treatment with a drug or compound
Resource: https://rummageo.com/

Up-regulated or higher (1114):
AATF ABCD1 ABHD16A ABI1 ABRACL ABRAXAS2 ABTB2 ACOT9 ACP2 ACP7 ACSL1 ACSL4 ACSL5 ACTA2 ACTN4 ACTR1A ADAR ADARB1 ADD1 ADGRE1 ADORA2A ADPRH ADPRS AFTPH AGPAT3
AGRN AGTR1 AIDA AIFM2 AIM2 AKAP7 AKIRIN1 AKIRIN2 ALAS1 ALDH1A2 AMOTL2 ANKIB1 ANKRD1 ANKRD13A ANKRD22 ANKRD33B ANKRD44 ANTXR2 AP5B1 APOBEC3A_B APOBEC3C APOBEC3F APOBEC3G APOL1 APOL2
APOL3 APOL6 AQP9 ARAP2 ARFGAP3 ARFRP1 ARHGAP23 ARHGAP25 ARHGAP9 ARHGEF10L ARHGEF11 ARHGEF2 ARID5A ARID5B ARL4A ARL5B ARL6IP6 ARL8A ARTN ASAP1 ASCL2 ASS1 ATF5 ATG3 ATP10A
ATP2A2 ATP8B2 ATXN2L ATXN7 ATXN7L1 ATXN7L3 AVEN AZIN1 B2M B4GALT1 B4GALT4 B4GALT5 BAG1 BAK1 BASP1 BATF2 BATF3 BAZ1A BAZ2A BCL11B BCL2L13 BCL3 BCL6 BHLHE22 BIRC2
BIRC3 BLNK BLOC1S3 BLTP3A BLVRA BLZF1 BMAL2 BMPR2 BPGM BRCA2 BRD2 BRIP1 BST2 BTG1 BTG3 BTN3A3 C17orf67 C19orf12 C1GALT1 C1orf122 C1QB C1R C1RL C1S C21orf91
C3orf38 C5orf15 C5orf22 CABYR CACNA1A CALCOCO2 CALHM6 CAPN8 CAPZA1 CASP1 CASP10 CASP3 CASP4 CASP5 CASP7 CASP8 CASZ1 CBX4 CBX6 CCDC50 CCDC82 CCDC9 CCDC97 CCL3 CCL4
CCL4L2 CCL5 CCM2 CCM2L CCNA1 CCNK CCNYL1 CCR5 CCRL2 CCSER2 CD274 CD2AP CD2BP2 CD38 CD40 CD44 CD47 CD48 CD59 CD70 CD80 CD86 CDC26 CDC42EP2 CDC42SE2
CDC73 CDK17 CDK18 CDKN2B CDPF1 CDYL2 CEACAM21 CEBPB CELF1 CEMIP2 CFAP161 CFB CFLAR CGAS CHD8 CHI3L2 CHMP4B CHMP5 CHST2 CIMAP1B CKAP4 CKB CLCF1 CLIC4 CLIP1
CMC2 CMPK2 CMTM6 CMTR1 CNDP2 CNKSR3 CNOT4 COQ10B COX17 COXFA4L3 CPEB2 CPEB3 CPT1B CRAMP1 CREB3L4 CREG1 CRY2 CRYBG1 CSF2RB CSNK1G1 CSRNP1 CSRNP2 CTNNA1 CTNNBL1 CTSO
CUL1 CUL4A CXCL10 CYB5A CYB5R3 CYBC1 CYLD CYP27B1 CYP3A7-CYP3A51P CYTH1 DAPP1 DAXX DCAF5 DCK DCLK3 DCP1A DCTN4 DDX5 DDX59 DDX60 DDX60L DECR1 DEFB1 DEK DENND1B
DESI2 DGKG DHX58 DHX8 DLGAP4 DNAJA1 DNAJA4 DNAJB4 DNAJB5 DNAJB6 DNAJC1 DNAJC7 DOCK8 DOP1A DPEP2 DRAM1 DSE DTD1 DTX2 DTX3L DUSP5 DYNC1LI1 DYNLL1 DYNLRB1 DYNLT1
DYSF EDEM1 EDN1 EED EEF1AKMT3 EFL1 EHBP1L1 EHD4 EIF2AK2 ELF4 ELL3 ELMO2 ELOVL1 ELOVL7 ENDOD1 ENPP4 ENTPD5 ENTREP3 EPM2AIP1 EPOP EPS15 EPSTI1 ERP44 ETV3 ETV7
EXOC2 EXOC3L1 EXOC5 EZH2 FAM120AOS FAM177A1 FAM20A FAM8A1 FARP2 FASN FBRS FBXO6 FBXO7 FBXW12 FBXW4 FCER1G FCHSD1 FEM1C FERMT2 FFAR2 FFAR3 FGD2 FGF22 FHIP2A FLOT1
FLOT2 FMNL2 FMR1 FNIP2 FOSL1 FOXF1 FOXN2 FPGS FSD1L FSTL1 FUBP1 FUT4 FXR2 FYTTD1 FZD2 GABRA4 GALNT2 GART GBP1 GBP2 GBP4 GBP5 GBP6 GCA GCH1
GCNT4 GDI1 GFPT2 GIMAP4 GIMAP5 GIMAP6 GIMAP8 GJA4 GK GLIPR2 GLP1R GMIP GMPR GNG5 GNS GOLGA4 GOPC GPBP1 GPC5 GPD2 GPR132 GPR42 GRAMD1A GRIN3A GRINA
GRIPAP1 GRSF1 GSDMD GTF2B GTF2E2 GTPBP1 GTPBP2 GUCD1 H3-3B HAPLN3 HAVCR2 HCAR3 HDAC6 HEG1 HELB HELZ2 HERC5 HERC6 HERPUD2 HES4 HESX1 HEXIM1 HIRA HIVEP2 HLA-A
HLA-B HLA-C HLA-E HLA-F HLX HNRNPC HPN HPS5 HPS6 HS3ST3B1 HSD11B1 HSH2D HSPA1B ICAM1 IDO1 IER2 IER5 IFI16 IFI27 IFI35 IFI44 IFI44L IFI6 IFIH1 IFIT1
IFIT2 IFIT3 IFIT5 IFITM1 IFITM2 IFITM3 IFNAR2 IGF2 IGF2BP2 IGF2BP3 IGFBP3 IGFBP4 IGFBP6 IGFLR1 IGSF8 IKBKE IKBKG IL10RA IL12B IL12RB1 IL15 IL15RA IL18BP IL1RN IL20RB
IL27 IL2RA IL36G IL4I1 IL4R IL7R INO80D INSIG2 INSL3 IRAK4 IRF1 IRF2 IRF4 IRF7 IRF9 ISG15 ISG20 ISOC1 ITGA1 ITGAL ITGB8 ITPR3 JADE2 JADE3 JAG1
JAK2 JAK3 KANSL3 KARS1 KAT2B KCNE1 KCNH8 KCNJ2 KCNK15 KCNN2 KDM2A KDM6A KIAA0040 KIF1B KIF5B KIR2DL4 KLF3 KLF5 KLF6 KPNB1 KREMEN1 KYNU L2HGDH LACTB LAD1
LAP3 LARP4B LARP7 LBP LCP2 LDLR LGALS3BP LGALS9 LIG4 LILRA5 LILRB1 LILRB2 LILRB4 LIMK2 LLGL1 LMNB1 LNPEP LONRF1 LRP12 LRRC3 LRRC61 LRRCC1 LRRFIP2 LY6E LYN
LYSMD2 MAFF MAFG MAGED2 MAML2 MAOB MAP1LC3A MAP3K13 MAPK11 MAPK1IP1L MARCHF9 MARCKS MARVELD2 MASTL MCL1 MCOLN2 MDK MED13 MED15 MEFV MESD METTL1 MFAP1 MFN1 MIA3
MICALL1 MICB MIER1 MIIP MLKL MLLT6 MMAA MMP28 MNDA MOB1A MOB1B MOGAT2 MOV10 MPZL1 MRPL40 MRPS18C MSRB1 MT1E MT2A MTHFD2 MTPN MUC1 MVP MX1 MX2
MYD88 MYH11 MYH7 MYO10 MYO1G MYT1 N4BP1 NABP1 NADK NAMPT NAPSA NCDN NCOA2 NCOA3 NCOA7 NDEL1 NECTIN2 NEMP1 NEURL3 NEXN NFE2L1 NFE2L2 NFE2L3 NFIL3 NFKB2
NFKBIA NFKBIE NFKBIZ NHLRC3 NIBAN1 NINJ1 NKIRAS2 NLK NLRC5 NMI NOD1 NOD2 NOTCH4 NPLOC4 NPPC NPR2 NR1H3 NR4A3 NRAS NRSN2 NT5C2 NT5C3A NUB1 NUDCD1 NUP153
NUP205 NUP62 NUP98 NXT2 OAS1 OAS2 OAS3 OASL OGDH OGFR OGFRL1 OPTN OR1I1 OR2J3 ORC4 OSR2 OTUD4 OXSR1 OXTR PAIP1 PALM2AKAP2 PANK2 PANX1 PARP10 PARP11
PARP12 PARP14 PARP15 PARP9 PATL1 PAX5 PCDH7 PCGF5 PCNX1 PDCD1LG2 PDE4B PDGFRL PDHX PDIA3 PDLIM5 PDPN PGAP1 PHACTR4 PHF11 PHLDA2 PI3 PI4K2B PI4KB PIK3AP1 PIK3CA
PIM3 PIP4K2C PITPNB PITX1 PIWIL4 PLA2G2F PLAA PLAGL1 PLAGL2 PLEKHG2 PLEKHG3 PLEKHN1 PLEKHO1 PLK3 PLSCR1 PLSCR4 PML PMP22 PNKD PNPT1 PNRC1 POLK POLR1B POMP PON3
PPM1K PPP1R15B PPP1R18 PPP1R2B PPP2R1B PPP2R2A PPP3CC PPTC7 PRDM1 PRDM8 PROM2 PRPF3 PRR13 PRRG4 PRRX1 PRSS23 PSD3 PSMA2 PSMA3 PSMA4 PSMA5 PSMA6 PSMB10 PSMB8 PSMB9
PSMC1 PSME1 PSME2 PTGER2 PTGER4 PTGIR PTPN1 PTPN2 PTPRA PTPRC PTPRJ PVR PXT1 RAB10 RAB11A RAB12 RAB18 RAB1A RAB29 RAB2B RAB35 RAB39A RAB5IF RAB8A RAB8B
RABGAP1L RABGGTA RALB RAP1B RAP2C RAPGEF2 RASSF8 RBCK1 RBM34 RBM43 RBM7 RBMS1 RBMXL1 RC3H2 RDH14 RDX RELA RELB RERE RFX5 RHBDF2 RHBDL3 RHEBL1 RHOC RHOU
RIC1 RICTOR RIGI RIMOC1 RIPK1 RIPK2 RMC1 RMI2 RNASEH2A RNF114 RNF138 RNF144B RNF149 RNF19A RNF19B RNF213 RNF24 RNF31 RNF34 RPS6KC1 RRAGC RRBP1 RSAD2 RSPRY1 RTCB
RTP4 RUBCN RUMY1 RUNX2 RUSC1 RXFP1 S100A11 S100A9 SAMD4A SAMD9 SAMD9L SAMSN1 SAP18 SAP30BP SASH1 SAV1 SBNO2 SBSN SCAMP3 SCAPER SCARB2 SCG3 SCO2 SCYL3 SDC3
SDC4 SEC14L2 SEC14L3 SEC23A SEC24A SECTM1 SELENOI SELENOO SELENOS SELENOW SEMA4A SEPTIN6 SERPINA1 SERPINB1 SERPINB7 SERPINB9 SERPING1 SERTAD1 SETX SGCB SH2B2 SH3GLB1 SHFL SHOC2 SIGLEC1
SLAMF1 SLAMF7 SLC13A3 SLC15A3 SLC1A2 SLC1A3 SLC25A24 SLC25A25 SLC25A28 SLC25A37 SLC27A3 SLC2A6 SLC30A1 SLC31A1 SLC31A2 SLC35A4 SLC37A1 SLC38A1 SLC38A5 SLC39A1 SLC39A8 SLC41A2 SLC71A1 SLC71A2 SLCO3A1
SLFN12 SMAP2 SMARCA5 SMARCD1 SMCHD1 SMCO2 SMCO4 SMU1 SMURF1 SNIP1 SNX10 SNX14 SOCS1 SOCS2 SOCS3 SOD2 SOX5 SP100 SP140 SP140L SPAG1 SPART SPHK1 SPINDOC SPPL2A
SPRY3 SPTLC2 SQOR SRC SRF SRGAP2 SRGAP2B SRGAP2C SRGN SRP54 SRSF4 SSB SSTR2 ST3GAL2 ST3GAL4 ST3GAL5 STAMBPL1 STARD4 STAT1 STAT2 STAT3 STAT4 STAT5A STAT6 STAU1
STIMATE STK17A STK24 STK26 STOM STX11 STX17 STYX SYCE1 SYMPK SZRD1 TAB2 TAB3 TAGAP TANK TAPBP TASOR2 TAX1BP1 TBC1D22B TBC1D9 TBK1 TBPL2 TCEA3 TDRD7 TENT2
TENT4A TENT5A TESK1 TFEC TFG TFPI2 TGIF2 TGM2 THEMIS2 TIA1 TICAM1 TINF2 TJP1 TLE5 TLK2 TLNRD1 TLR1 TLR3 TLR8 TM9SF4 TMED7-TICAM2 TMEM106A TMEM140 TMEM150B TMEM165
TMEM170A TMEM171 TMEM179B TMEM255A TMEM268 TMEM35B TMEM41A TMEM41B TMEM50A TMEM62 TMEM63A TMEM74B TMEM87A TMOD3 TMPRSS13 TMSB10 TMTC1 TMUB1 TMX1 TNF TNFAIP2 TNFAIP3 TNFAIP6 TNFAIP8 TNFRSF14
TNFSF10 TNFSF13B TNIP1 TNIP2 TNIP3 TNK2 TNKS2 TOP1 TOR1A TOR1B TOX4 TPD52 TPM3 TPM4 TRADD TRAF1 TRAF3IP2 TRAFD1 TRANK1 TRIL TRIM14 TRIM21 TRIM22 TRIM25 TRIM26
TRIM31 TRIM38 TRIM5 TRIM56 TRIM6-TRIM34 TRIM69 TRIP12 TRIP4 TRPC4AP TSC22D2 TSFM TSPAN33 TTC23 TTC4 TTI2 TUBA1A TUBB TUFT1 TXLNA TXN2 UBA6 UBA7 UBC UBE2A UBE2D3
UBE2E2 UBE2F UBE2J1 UBE2L3 UBE2L6 UBE2Q1 UBE2Z UBP1 UBQLN2 UBXN2A UBXN4 UGCG ULBP2 UNC93B1 USO1 USP11 USP15 USP18 USP25 USP33 USP42 USP6NL UTP23 UVRAG VAMP5
VCAM1 VCPIP1 VEGFC VMA22 VPS29 VPS9D1 VRK2 WARS1 WDFY1 WDR47 WDR86 WSB1 WTAP XAF1 XRN1 YAP1 YEATS2 YME1L1 YRDC ZBP1 ZBTB17 ZBTB43 ZC3H12A ZC3H7B ZC3HAV1
ZCCHC2 ZDHHC9 ZFAND4 ZFHX2 ZFYVE26 ZMIZ2 ZNF107 ZNF189 ZNF200 ZNF267 ZNF462 ZNF618 ZNFX1 ZNRF2

Down-regulated or lower (688):
ABAT, ABCC5, ABCD3, ABHD15, ABHD2, ABITRAM, ACACB, ACAD8, ACOT11, ACP5, ACVR2B, ACY1, ADAMTS10, ADAT2, ADISSP, ADORA2B, ADORA3, AGAP6, AGO1, AGO2, AHCY, AHNAK, AK1, AKAP11, AKAP6,
AMPD2, AMY2A, ANAPC15, ANKH, ANKMY1, ANKRD11, ANKRD50, ANP32A, ANTXR1, AP1B1, AP2A2, APMAP, APPL2, ARB2A, ARHGAP35, ARHGAP4, ARHGDIB, ARHGEF9, ARL4C, ARL5A, ARL6IP4, ARMC10, ARRDC2, ARSG, ASAH1,
ASB13, ASIC1, ATF7-NPFF, ATG16L2, ATL2, ATM, ATP7A, ATP8A1, ATRN, B4GAT1, BEX3, BIN1, BLM, BMF, BNC2, BOD1L1, BPTF, BRI3BP, BRWD1, BTBD2, C1D, C1orf162, C20orf96, CABLES1, CALHM2,
CALM2, CALU, CAMK1D, CAMKMT, CARD9, CASTOR2, CBL, CBX1, CBX5, CBX7, CBX8, CCDC149, CCDC34, CCDC9B, CD101, CD163L1, CD180, CD22, CD244, CD28, CD302, CD36, CD9, CDCA3, CDCA4,
CDCA7L, CDK19, CEBPA, CELF6, CELSR1, CELSR2, CEP41, CERK, CHID1, CHST13, CHST14, CIAO1, CIROZ, CLIP4, CLN8, CLOCK, CMBL, CMPK1, CMTM4, CNNM3, CNRIP1, CNTROB, COG2, COG8, COL13A1,
COL23A1, COMMD9, COTL1, CPSF1, CRTAP, CRYBB1, CRYL1, CSF1R, CTNNBIP1, CUX1, CYB5D1, CYBRD1, CYTH3, DAB2, DAGLB, DDX41, DDX46, DENND11, DEPTOR, DGKD, DIS3L2, DISP1, DLL1, DNM3, DNMBP,
DNMT3A, DNPEP, DOCK1, DOCK2, DOCK5, DOK3, DPEP2, DPY19L3, DRC10, DTNA, DYM, DYRK4, ECHDC1, EEPD1, EIF3K, EIF4B, EIF4EBP1, EIF4EBP2, ELMO1, ENGASE, ENOX1, EPAS1, ERCC1, ERCC2, ERCC6,
ERCC6L, ERGIC2, ERLIN2, EVI5, EXOSC5, FAH, FAM13A, FAM168B, FAM78A, FARP1, FAXDC2, FBLN5, FBRSL1, FBXO21, FCGRT, FCHO2, FES, FFAR4, FGD4, FGD5, FGFBP2, FOCAD, FOS, FOXN3, FRMD4A,
FRMD4B, FTO, FXYD6-FXYD2, GAB3, GABPA, GAL3ST4, GALC, GALNT1, GAN, GAPT, GAS7, GASK1B, GATD3, GATM, GGA2, GGTLC2, GLCCI1, GLYAT, GNPDA1, GOLIM4, GPAM, GPATCH11, GPATCH2L, GPD1, GPD1L,
GPNMB, GPR34, GPRIN3, GPX1, GRAMD4, GSDMA, GSE1, GSN, GUCA1B, H2AZ2, H4C15, HACD2, HAUS8, HEATR5B, HECTD1, HERC1, HERC2, HGSNAT, HHEX, HIPK2, HLA-DMB, HLTF, HMGB1, HMGB2, HOMER3,
HOOK3, HR, HS2ST1, HS3ST2, HS6ST3, HTRA1, HTRA3, HVCN1, IBA57, IDH2, IER5L, IFFO1, IFT122, IFT140, IFT172, IFT38, IFT80, IGSF22, IL16, IL17D, IMPA2, IMPACT, INAFM2, INCENP, INPP4A,
INPP5D, INSR, IRAG2, IRAK1, IRS2, ITFG2, ITGA4, ITGB5, ITPR1, JAM3, JAML, JMY, KAT14, KAT6B, KBTBD7, KCNAB2, KCNH8, KCTD7, KDELR2, KDM3A, KIAA0232, KIAA0513, KIZ, KLC4, KLF7,
KLHDC3, KLHDC8B, KLHL13, KLHL36, L3MBTL1, LDB2, LDLRAD4, LFNG, LIMD2, LINGO3, LMTK1, LNPK, LRRC4, LRRC8D, LTA4H, LYL1, LYPLAL1, LZIC, MACROH2A1, MAEA, MAF, MAMDC2, MAML3, MAN1A2, MAN2A2,
MAP3K2, MAPKAP1, MARVELD1, MAZ, MBNL2, MBNL3, MBTD1, MCM7, MEGF8, MELTF, METTL21A, MFNG, MFSD1, MGAT4B, MGAT5, MIDEAS, MLEC, MLXIP, MLYCD, MMD, MPHOSPH9, MPZ, MRC2, MRO, MRPS21,
MXD4, MYC, MYO9B, NADK2, NBAS, NBEA, NCAPD3, NCR3LG1, NDUFAF8, NDUFB10, NF2, NFIA, NHSL2, NLRP1, NPHP4, NPIPB9, NSD2, NT5DC2, NTPCR, NUBP2, NUDT1, NUDT3, NUP85, OAZ3, OBSCN,
ODF2, OMG, OPHN1, OR52N2, OR6C4, OSGEP, OTULINL, PABPC4, PACS2, PADI2, PALD1, PAQR5, PARVB, PARVG, PCBD2, PCBP2, PCCA, PCDHB11, PCMTD2, PCNT, PCSK6, PCYOX1, PDK3, PDSS2, PDXDC1,
PDXK, PDZD8, PELI2, PFKFB2, PHACTR1, PHETA1, PIK3C2B, PIK3IP1, PIK3R1, PIP4K2B, PITHD1, PKP4, PLCB1, PLEC, PLEKHH3, PLOD1, PLPP4, PLPPR3, PLXDC2, PLXNC1, PMEPA1, POF1B, POLA1, POLD2, POLE3,
POLM, POLR1A, PORCN, PPIP5K2, PPM1L, PPP3CA, PRAM1, PRELID3A, PREPL, PRG2, PRKDC, PRMT3, PRNP, PROC, PRPF38B, PRPF8, PRRC2B, PRSS58, PSIP1, PTGFRN, PTGR3, PTGS1, PTMA, PTPMT1, PTPN11,
PTPN18, PTPN22, PTPRM, PXMP4, QARS1, QKI, QPRT, RAB33B, RAB40B, RAB4A, RALGAPA2, RASA3, RASGRP4, RASL10A, RASSF2, RBL2, RBM33, RCC1, RCCD1, REEP4, REPS2, REV3L, RGS10, RGS18, RHCE,
RHOBTB1, RHOD, RIN3, RMND5A, RNF125, RNF130, RNF141, RNF166, RNF44, RPS6KA2, RRAGB, RTL10, RUVBL2, RXRA, S100A5, S1PR1, SACS, SAMD13, SATB1, SELENOH, SELENOP, SERPINB11, SETDB2, SGPL1, SH2D6,
SH3BP4, SH3PXD2A, SH3TC1, SHMT2, SHPRH, SIK2, SKAP2, SKI, SLC12A2, SLC12A6, SLC19A1, SLC23A1, SLC25A42, SLC25A5, SLC26A11, SLC27A1, SLC2A8, SLC2A9, SLC35F6, SLC37A2, SLC40A1, SLC45A3, SLC45A4, SLC46A1, SLC46A2,
SLC46A3, SLC47A2, SLC4A7, SLC6A20, SLC6A4, SLC7A6, SLC7A8, SLC9A7, SMAD5, SMAD6, SMARCA2, SMKR1, SNAPC1, SNAPC4, SNCA, SNRNP200, SNRPD3, SNU13, SNX29, SNX5, SOCS4, SORL1, SOWAHD, SPEGNB, SPIC,
SPIRE1, SPNS3, SRGAP2, SSRP1, ST3GAL6, STX10, SYNE1, SYNJ2BP, TACC3, TANC2, TBC1D14, TBC1D16, TBC1D2, TBC1D22A, TBC1D9B, TBCD, TBXAS1, TCHP, TDP1, TET3, TFAP4, TFCP2L1, TGFBR1, TGFBR2, TGOLN2,
THADA, THYN1, TIAM1, TIGAR, TIMM10, TIMM21, TIMM8A, TIMP2, TIPE1, TK2, TLE3, TLR5, TLR6, TM6SF1, TMC8, TMED10, TMEM170B, TMEM204, TMEM223, TMEM243, TMEM37, TMEM86A, TMIGD3, TMPO, TNFRSF11A,
TNFRSF21, TNNC2, TNRC6B, TOMM20, TOPORS, TP53INP1, TPCN1, TPST2, TRAF7, TRAPPC6A, TREM2, TRERF1, TSHZ1, TSPAN15, TSPO2, TTC3, TTC5, TTYH3, TUFM, TULP3, TULP4, TXLNB, TXNDC5, UBASH3B, UBE4B,
UBR5, UBXN11, UHRF1, USF2, UST, VCF2, VGLL4, VPS13D, VPS26B, WASHC1, WBP1L, WDR11, WDR12, WDR35, WDR73, WDR81, WDR91, WWP1, XPNPEP2, XPNPEP3, XPOT, XYLT1, YPEL1, YPEL3, ZBED4,
ZBTB11, ZBTB14, ZBTB44, ZCCHC24, ZDHHC7, ZFHX3, ZFP36L2, ZHX3, ZIK1, ZMIZ1, ZNF106, ZNF146, ZNF234, ZNF260, ZNF329, ZNF331, ZNF395, ZNF420, ZNF428, ZNF503, ZNF521, ZNF528, ZNF549, ZNF551, ZNF561,
ZNF568, ZNF584, ZNF589, ZNF595, ZNF641, ZNF652, ZNF704, ZNF805, ZNF813, ZSCAN18, ZSWIM7, ZYG11B, ZZEF1

Set: GSE166920 6 V 1 ADALIMUMAB HUMAN
Study: GSE166920
